Organism: Homo sapiens
Source: Enrichr library LINCS L1000 Chem Pert
Set type: genes differentially expressed after treatment with a drug or compound
Resource: https://clue.io/

Up-regulated or higher (199):
AAK1 ABHD6 ABI2 ACTR1A ADAM20 ADCYAP1 AGL AGRN AK2 AKR1C2 ALDH1L1 ALDH3A2 ALDH6A1 ALG12 ALOX5AP AMACR AP1S1 AP2S1 APBA1 APOBEC3A APOBEC3B APOE ARF6 ARHGAP12 ARHGEF12
ARIH1 ASCL1 ATF2 ATF4 ATN1 BCAS3 BICC1 BIRC3 BMP10 BRD2 BTN3A2 BTN3A3 C1orf35 C2CD5 C8orf33 CA14 CACNG5 CALD1 CAPN1 CAPN10 CAPN9 CASC3 CASP10 CAV2 CBLL1
CCL25 CCNA1 CCND2 CCNF CCR3 CD47 CD6 CDADC1 CDC45 CEBPD CEP76 CFH CHIC2 CHRD CHRNG CLDN15 CLEC4A COCH CRADD CRTC3 CRY2 CSHL1 CSTF2T CTSB CYP1A2
CYP2E1 CYP4F2 CYP51A1 DACT1 DECR2 DENR DGAT1 DHX9 DKFZP434A062 DLAT DMPK DMWD DNAJC16 DNMT3L DPM2 DPY19L1 DRD1 DTWD1 DUSP22 DZIP1 EDA EDN2 EI24 ENOX2 ENTREP3
EPHA3 EPOR ERG ERG28 ERVMER34-1 ETV2 FER FGFR2 FKBP2 FMO2 FN1 FOSL2 FUBP1 FUS FZD1 GAA GABRA3 GABRA6 GALC GNLY GPER1 GPR107 GREM2 GRIK1 GRIN2A
GTPBP1 GZMH H3C3 HAB1 HFE HIGD1A HLA-C HMGB3 HS2ST1 HSD17B11 HTRA2 IDUA IL17RC IL22RA1 IL27RA IRS4 ITGAV ITGBL1 IVNS1ABP KAZALD1 KBTBD11 KIAA0319 KIAA0753 LTA MALT1
MAMLD1 MISP MLEC MOCS2 NNT NOS3 NOSIP NOTCH1 NR1I2 NRTN NVL ODR4 OPCML OPHN1 OXA1L P2RY2 P4HA2 PACSIN3 PAX8 PDE4DIP PLEKHH3 POU5F1P4 PPFIBP1 PRAMEF11 PROS1
PSMB1 PSMB5 PSMD9 PTBP2 PTK2B PUF60 RARB RECK REG1CP RELB RHO RSU1 SLC14A2 SMAD3 SMC1A TAPT1 TBC1D31 TCF3 TCP11L1 TRAPPC10 TRIM13 VAV3 WASHC3 ZNF593

Down-regulated or lower (150):
ABCA1, ABCA5, ABCA6, ABCE1, ABHD2, ACOT7, ACTR5, ADCK2, ADK, ADRA1A, AGGF1, AGK, AHNAK, AIMP2, ALAD, ANKHD1, AP1M2, APBB2, AQP1, ARID5B, ARL1, ARMC9, ASF1A, ATP2B2, ATP2C1,
ATP5F1C, ATPAF2, AURKA, B3GALT1, B4GALT4, BAGE, BATF, BBIP1, BBS4, BDH1, BMP1, BPI, BTD, BZW1, C14orf93, C2, CA5A, CA5B, CALU, CAPN10, CCDC30, CCL18, CCPG1, CD84, CDC16,
CDC73, CENPS, CETP, CGRRF1, CHD3, CHD8, CHST3, CILP, COBLL1, COL4A3, COPB2, CPNE6, CPOX, CRHR1, CSGALNACT2, CTTN, CXCL13, DENND6B, DEPDC5, DHRS2, DNAJA3, DNPH1, DPP6, DPY19L2P2, DRC4,
DSG2, DYNLL1, EED, ERC2, ETF1, EVA1B, EZH2, FAM120A, FAM135A, FAT1, FIRRM, FTCD, GABRE, GABRQ, GALNT1, GATA3, GFRA2, GIP, GPX7, GYG2, HADHA, HEBP1, HLA-DMA, HLF, HLTF,
HOXA11, HSPH1, IFNA2, IKBKE, IL13RA1, IL16, KCNJ12, KNOP1, LAMP5, LARP1, LDAH, LINC01565, MPP3, MTERF3, MYO1F, NCK2, NFIB, NPM1, NRAS, NUP133, P4HTM, PLP1, PLS3, PLSCR2, PLXDC1,
PPP2R5D, PRL, PRR7, RAB4A, RASA1, RIPOR2, RNASEH2A, SH3BP5, SNHG20, SPEN, SPINK2, SRC, STAT3, STAT5B, SYNGR3, TAFAZZIN, TBX19, TCERG1, TENT4A, TGM4, TNIP1, TOMM70, TRIM2, ZNF783, ZNHIT2

Gene set: CPC020 PC3 6H-BRD-K06750613-10.0
